Organism: Homo sapiens
Source: Harmonizome dataset Tahoe Therapeutics Tahoe 100M Perturbation Atlas
Set type: drug perturbation
Association: gene-drug perturbation associations by differential expression of gene following drug perturbation
Measurement: gene expression by RNA-seq

Increased expression (100):
- HSP90AB1 (heat shock protein 90 alpha family class B member 1)
- MYH9 (myosin heavy chain 9)
- OGA (O-GlcNAcase)
- NPM1 (nucleophosmin 1)
- GOLGA4 (golgin A4)
- TRIO (trio Rho guanine nucleotide exchange factor)
- NAMPT (nicotinamide phosphoribosyltransferase)
- ELL2 (elongation factor for RNA polymerase II 2)
- MXI1 (MAX interactor 1, dimerization protein)
- ATP13A3 (ATPase 13A3)
- IGFN1 (immunoglobulin like and fibronectin type III domain containing 1)
- SPAG9 (sperm associated antigen 9)
- FNIP1 (folliculin interacting protein 1)
- RB1CC1 (RB1 inducible coiled-coil 1)
- USP9X (ubiquitin specific peptidase 9 X-linked)
- HELZ (helicase with zinc finger)
- UGCG (UDP-glucose ceramide glucosyltransferase)
- SERINC1 (serine incorporator 1)
- FHIP1A (FHF complex subunit HOOK interacting protein 1A)
- NEDD4L (NEDD4 like E3 ubiquitin protein ligase)
- MATR3 (matrin 3)
- HNRNPA1 (heterogeneous nuclear ribonucleoprotein A1)
- PPARD (peroxisome proliferator activated receptor delta)
- APP (amyloid beta precursor protein)
- SPTBN1 (spectrin beta, non-erythrocytic 1)
- PJA2 (praja ring finger ubiquitin ligase 2)
- CADM1 (cell adhesion molecule 1)
- KDM3A (lysine demethylase 3A)
- RLF (RLF zinc finger)
- ADM (adrenomedullin)
- SDC4 (syndecan 4)
- RBM39 (RNA binding motif protein 39)
- ARRDC3 (arrestin domain containing 3)
- EEF2 (eukaryotic translation elongation factor 2)
- PPP1CB (protein phosphatase 1 catalytic subunit beta)
- FMNL2 (formin like 2)
- KDM6A (lysine demethylase 6A)
- NT5C2 (5'-nucleotidase, cytosolic II)
- TRPM7 (transient receptor potential cation channel subfamily M member 7)
- TEX10 (testis expressed 10)
- LCORL (ligand dependent nuclear receptor corepressor like)
- CNNM2 (cyclin and CBS domain divalent metal cation transport mediator 2)
- ASXL1 (ASXL transcriptional regulator 1)
- MARCHF6 (membrane associated ring-CH-type finger 6)
- NAV2 (neuron navigator 2)
- MYL6 (myosin light chain 6)
- DSCAM (DS cell adhesion molecule)
- OGT (O-linked N-acetylglucosamine (GlcNAc) transferase)
- AFDN (afadin, adherens junction formation factor)
- YWHAE (tyrosine 3-monooxygenase/tryptophan 5-monooxygenase activation protein epsilon)
- SMG1 (SMG1 nonsense mediated mRNA decay associated PI3K related kinase)
- RPL14 (ribosomal protein L14)
- MSN (moesin)
- RYBP (RING1 and YY1 binding protein)
- ABI1 (abl interactor 1)
- RAB8B (RAB8B, member RAS oncogene family)
- PICALM (phosphatidylinositol binding clathrin assembly protein)
- DUSP10 (dual specificity phosphatase 10)
- RND3 (Rho family GTPase 3)
- SLC25A26 (solute carrier family 25 member 26)
- PCBP2 (poly(rC) binding protein 2)
- MYOF (myoferlin)
- BTAF1 (B-TFIID TATA-box binding protein associated factor 1)
- SET (SET nuclear proto-oncogene)
- EPS8 (EGFR pathway substrate 8, signaling adaptor)
- UBA6 (ubiquitin like modifier activating enzyme 6)
- CRY1 (cryptochrome circadian regulator 1)
- CSDE1 (cold shock domain containing E1)
- DHX15 (DEAH-box helicase 15)
- RPL3 (ribosomal protein L3)
- EIF4B (eukaryotic translation initiation factor 4B)
- CCDC93 (CCC complex scaffolding subunit CCDC93)
- CTNND1 (catenin delta 1)
- PPP1R15A (protein phosphatase 1 regulatory subunit 15A)
- PUM2 (pumilio RNA binding family member 2)
- COPA (coat protein complex I subunit alpha)
- TRA2A (transformer 2 alpha homolog)
- USP37 (ubiquitin specific peptidase 37)
- BCLAF1 (BCL2 associated transcription factor 1)
- TPR (translocated promoter region, nuclear basket protein)
- PRRC2C (proline rich coiled-coil 2C)
- WAC (WW domain containing adaptor with coiled-coil)
- ANLN (anillin, actin binding protein)
- PDE10A (phosphodiesterase 10A)
- SAFB2 (scaffold attachment factor B2)
- RAB7A (RAB7A, member RAS oncogene family)
- MIS18BP1 (MIS18 binding protein 1)
- DENND5A (DENN domain containing 5A)
- RPS6KA3 (ribosomal protein S6 kinase A3)
- NEK7 (NIMA related kinase 7)
- NGLY1 (N-glycanase 1)
- DNAJC5 (DnaJ heat shock protein family (Hsp40) member C5)
- SEC23A (SEC23 homolog A, COPII component)
- SCAF8 (SR-related CTD associated factor 8)
- RBM33 (RNA binding motif protein 33)
- ABTB2 (ankyrin repeat and BTB domain containing 2)
- ZFC3H1 (zinc finger C3H1-type containing)
- DDX3X (DEAD-box helicase 3 X-linked)
- ATP2C1 (ATPase secretory pathway Ca2+ transporting 1)
- SRRM1 (serine and arginine repetitive matrix 1)

Decreased expression (100):
- GAPDH (glyceraldehyde-3-phosphate dehydrogenase)
- VIM (vimentin)
- MARCKS (myristoylated alanine rich protein kinase C substrate)
- HLA-B (major histocompatibility complex, class I, B)
- FRMD4A (FERM domain containing 4A)
- GLIS3 (GLIS family zinc finger 3)
- FTL (ferritin light chain)
- BICC1 (BicC family RNA binding protein 1)
- DCBLD2 (discoidin, CUB and LCCL domain containing 2)
- IMMP2L (inner mitochondrial membrane peptidase subunit 2)
- EXT1 (exostosin glycosyltransferase 1)
- TMSB10 (thymosin beta 10)
- NDRG1 (N-myc downstream regulated 1)
- IQCJ-SCHIP1 (IQCJ-SCHIP1 readthrough)
- ZMYND8 (zinc finger MYND-type containing 8)
- TANC2 (tetratricopeptide repeat, ankyrin repeat and coiled-coil containing 2)
- IGFBP3 (insulin like growth factor binding protein 3)
- FTH1 (ferritin heavy chain 1)
- IFIT3 (interferon induced protein with tetratricopeptide repeats 3)
- EGR1 (early growth response 1)
- IFIT2 (interferon induced protein with tetratricopeptide repeats 2)
- PAPPA (pappalysin 1)
- EDIL3 (EGF like and discoidin domains 3)
- PTPRK (protein tyrosine phosphatase receptor type K)
- PARP14 (poly(ADP-ribose) polymerase family member 14)
- RPL35A (ribosomal protein L35a)
- CD44 (CD44 molecule (IN blood group))
- ZBTB20 (zinc finger and BTB domain containing 20)
- HMGA2 (high mobility group AT-hook 2)
- TPT1 (tumor protein, translationally-controlled 1)
- SERPINE1 (serpin family E member 1)
- CTSD (cathepsin D)
- HLA-A (major histocompatibility complex, class I, A)
- ATXN1 (ataxin 1)
- NAV1 (neuron navigator 1)
- ASPH (aspartate beta-hydroxylase)
- AGAP1 (ArfGAP with GTPase domain, ankyrin repeat and PH domain 1)
- RPS24 (ribosomal protein S24)
- RNF213 (ring finger protein 213)
- EGFR (epidermal growth factor receptor)
- IFI16 (interferon gamma inducible protein 16)
- MAML2 (mastermind like transcriptional coactivator 2)
- IL1RAPL1 (interleukin 1 receptor accessory protein like 1)
- COL1A1 (collagen type I alpha 1 chain)
- DST (dystonin)
- IFITM3 (interferon induced transmembrane protein 3)
- ATRX (ATRX chromatin remodeler)
- PSD3 (pleckstrin and Sec7 domain containing 3)
- TGFBI (transforming growth factor beta induced)
- RAD51B (RAD51 paralog B)
- DIAPH2 (diaphanous related formin 2)
- TPM1 (tropomyosin 1)
- PNRC1 (proline rich nuclear receptor coactivator 1)
- ABCA1 (ATP binding cassette subfamily A member 1)
- COL6A3 (collagen type VI alpha 3 chain)
- P4HB (prolyl 4-hydroxylase subunit beta)
- MX1 (MX dynamin like GTPase 1)
- TFPI (tissue factor pathway inhibitor)
- IER3 (immediate early response 3)
- ITGA3 (integrin subunit alpha 3)
- ZNFX1 (zinc finger NFX1-type containing 1)
- RPS23 (ribosomal protein S23)
- HMGA1 (high mobility group AT-hook 1)
- TAPBP (TAP binding protein)
- UBE2E2 (ubiquitin conjugating enzyme E2 E2)
- RAI14 (retinoic acid induced 14)
- UTRN (utrophin)
- IFI6 (interferon alpha inducible protein 6)
- FOXP1 (forkhead box P1)
- RIGI (RNA sensor RIG-I)
- ACTG1 (actin gamma 1)
- AKAP12 (A-kinase anchoring protein 12)
- LOC112694756 (uncharaterized LOC112694756)
- EIF2AK2 (eukaryotic translation initiation factor 2 alpha kinase 2)
- MAGI2 (membrane associated guanylate kinase, WW and PDZ domain containing 2)
- RPLP1 (ribosomal protein lateral stalk subunit P1)
- CALR (calreticulin)
- ZBTB38 (zinc finger and BTB domain containing 38)
- ITGA2 (integrin subunit alpha 2)
- RPL23 (ribosomal protein L23)
- TEAD1 (TEA domain transcription factor 1)
- TENM2 (teneurin transmembrane protein 2)
- SLC38A1 (solute carrier family 38 member 1)
- TPM4 (tropomyosin 4)
- MAP1B (microtubule associated protein 1B)
- BPTF (bromodomain PHD finger transcription factor)
- NRP1 (neuropilin 1)
- MT2A (metallothionein 2A)
- HSPA5 (heat shock protein family A (Hsp70) member 5)
- PHLDA1 (pleckstrin homology like domain family A member 1)
- LPP (LIM domain containing preferred translocation partner in lipoma)
- CASK (calcium/calmodulin dependent serine protein kinase)
- ASAP1 (ArfGAP with SH3 domain, ankyrin repeat and PH domain 1)
- SOX5 (SRY-box transcription factor 5)
- RRBP1 (ribosome binding protein 1)
- SUPT3H (SPT3 homolog, SAGA and STAGA complex component)
- SMYD3 (SET and MYND domain containing 3)
- ARPC2 (actin related protein 2/3 complex subunit 2)
- SYNJ2 (synaptojanin 2)
- RPS6 (ribosomal protein S6)

Set: Acetazolamide_SNU-423
Acetazolamide perturbation in SNU-423 cell line (Tahoe Therapeutics)
